Gene set: GALR1 GALANIN
Species: Homo sapiens
Database: Enrichr library LINCS L1000 Chem Pert Consensus Sigs
Set type: genes differentially expressed after treatment with a drug or compound
Resource: https://maayanlab.cloud/sigcom-lincs/#/Download

Up-regulated or higher (246):
TFRC, PPIC, AGT, FZD7, SH3TC1, SPRR2B, FGFR1, RAMP1, SLC17A9, DPYSL3, THBS4, TNNT1, HSD17B11, AVPI1, RNF130, WWTR1, C1R, PFAS, SLC24A3, CNOT4, GPR161, JUN, PGBD5, TFAP2C, LOXL2,
GSPT2, ZEB1, MTA1, IGFBP4, CPM, MT1H, GOLM1, CXCL12, SLC2A5, MED1, ZCCHC14, COL6A1, CERS2, BACH2, SERPINB3, CILP, PXDN, GFOD1, ESR1, EDEM1, KHDRBS3, LEF1, PPIG, GREM2, SCNN1A,
NNMT, ME1, ABLIM1, RUNX1T1, CYFIP1, CXCL1, DNTT, PLPBP, JAM3, LEPROT, SLC2A3, SYNM, CD55, LRIG1, SLC6A8, ESF1, LTF, NAT1, PYGL, AKAP7, HSPA1A, CEACAM5, SLC38A1, NDUFA9, APOD,
NRCAM, AXL, MT2A, LPP, AKAP8L, VAT1, CHST11, PI3, ASPN, SLC35D1, GPRC5A, SLC26A3, FOXJ3, ASCL1, EIF5B, MT1HL1, ST6GAL1, EIF2AK3, TCF7L2, SLC26A2, PRDX1, PRTN3, AOC1, CREBBP, ATF4,
MFAP5, SERPINA3, AREG, SCRG1, ARHGEF10, MSX1, PBX1, IGFBP2, FBXO11, TUBB2B, PLSCR4, INSR, HEPH, VAMP8, DNAJA3, RAB31, DCHS1, OXA1L, TENT5A, SLPI, HMGN3, AZU1, GAS1, PLK1, SEMA5A,
ACOX2, PENK, CA2, PROM1, PLIN2, PIAS1, HEATR1, UBE2S, EIF5, NID1, MTF2, MSRA, SPRR3, C1S, COL5A2, PAPSS2, C2CD5, PLPP3, SERPING1, IGFBP5, CUX1, RHCG, FBLN1, RPS6KA2, SLC39A14,
TBL1X, GPM6B, SLC35A3, COG2, PMAIP1, VAPA, MGLL, ORM1, GSTP1, KAT6A, ZC3HAV1, SHISAL1, SRPX, ID4, MUC5B, S100A7, FASTKD5, NPTX2, SLC5A6, CHST7, P3H2, LBH, CARMIL1, SLC2A1, FBLN5,
MT1M, TBC1D9B, SLIT2, SPR, GNA11, SOBP, CEACAM1, RUNX1, TGM2, UGDH, ISG20, ATF5, ELANE, GATA6, AGPAT5, SLC2A10, PLAC8, MT1X, SYT17, CEACAM6, GAB2, CXCL6, ABAT, MFHAS1, STOM,
LEPR, RHOB, SLC46A3, SPEN, EGR1, TSPAN7, GRIA2, PUF60, NR2F2, SCD, GPI, SHCBP1, MS4A3, CFAP20, DERA, SPOCK1, SCGB2A1, EFNA1, CFD, TMSB15A, FKBP11, PODXL, FOXO1, MLLT11, CP,
PMP22, LHFPL2, SELE, PDE4B, TIMP3, FSTL1, EEF1A2, IFRD2, ZNF281, XYLT1, RCAN1, JADE1, KBTBD11, NLK, RPIA, CA12, GNE, ZMIZ1, ABCB4, CHD1, EMX2

Down-regulated or lower (246):
ABCA2, ABCC4, ACOX1, ACSL5, ACTA2, ACTL6A, ADAM10, ADAM28, ADAMDEC1, ADGRF5, ADH1B, AGR2, AGTR1, AHNAK, AHR, AIDA, AKR1C2, AKR1C3, AKR7A2, AKR7A3, ALCAM, ANGPT1, ANKMY2, ANOS1, ANXA4,
AP2B1, APLP2, APPBP2, AQP1, ARL3, ARPC5, ATP5IF1, ATP7A, BACH1, BASP1, BIRC2, BIRC3, BNIP3L, C5AR1, C7, CAB39, CAPRIN1, CASP1, CCL2, CCL5, CCT6A, CD300A, CD36, CD48, CD7,
CD74, CD86, CD8A, CD93, CDCA4, CDH1, CDKN2C, CLDN4, CLEC7A, CLIC3, CLN5, CLTA, CNPPD1, COL15A1, COL1A2, COL4A5, CPB1, CPE, CPVL, CSTA, CX3CR1, CXADR, CXCL10, CXCL11, CXCL14,
CXCL9, CYBB, CYP4B1, DAXX, DHRS7, DPM3, DSC1, E2F2, EAPP, EHF, EIF3M, EIF4E2, EPCAM, ERBIN, F2RL1, F5, FBXL5, FCGBP, FCN1, FGFR3, FGL2, G0S2, G6PD, GBP1, GIMAP6,
GNG11, GPR171, GRB7, GSTT1, GTF2H5, GUCY1A1, GZMB, HDAC9, HEBP1, HLA-DPA1, HLA-DRA, HLA-DRB1, HMGN4, HOPX, IFI30, IGF2BP3, IGSF6, IL1RN, ITGA4, ITGAM, ITK, KAT2B, KCTD12, KIF5C, LAMP3,
LAMP5, LAP3, LGALS1, LGALS2, LTN1, LY75, LYPLA1, LYZ, MAGEA10, MAGEA12, MAGEA3, MAGEA6, MAOA, MARCKS, MCTP2, MDK, MEIS1, MGAM, MGP, MICAL2, MMP7, MPZL2, NADK, NBL1, NDUFB2,
NFE2L3, NKG7, NRP1, NT5DC2, NUP133, OGDH, OSBPL3, OSBPL8, OXCT1, P4HTM, PALMD, PCP4, PDE10A, PEG10, PEG3, PERP, PICALM, PLAAT4, PLAT, PLEK, PLGRKT, PLXNC1, PPP2CB, PRELID3B, PRKCI,
PRR7, PTPRN2, PXN, PYCARD, RAB25, RAB40B, RAD23B, RCAN2, RCN2, RDX, RELN, REPS2, RGS1, RNASE6, RNF128, RNF167, RPS4Y1, RRS1, RTN1, SCARB2, SCD5, SCPEP1, SCYL2, SEC61G, SELPLG,
SEMA3C, SESN1, SFTPA2, SH3GLB2, SIK1, SKAP2, SLBP, SNAI2, SOHLH2, SPART, SPINK1, SPINK2, SPTSSA, SSX1, STAB1, STEAP1, STK10, STUB1, TACSTD2, TAF15, TAGLN2, TBC1D9, TBX2, TCTN1, TDO2,
TDRD12, TESC, TGFA, THBS1, TIMM17B, TJP2, TMC5, TMEM14B, TMT1A, TSPAN13, TSPYL5, TTC3, UBR7, UCHL3, UTRN, VEGFA, VNN1, WSB1, ZFP36, ZNF160, ZNF432
